Gene set: AB-38-CX25_0.01uM
Species: Homo sapiens
Database: Harmonizome dataset NIBR DRUG-seq U2OS MoA Box Gene Expression Profiles
Description: Dose=0.01uM, Methiothepin targeting HTR1E, HTR1F (Novartis, 4106)
Link: https://pubchem.ncbi.nlm.nih.gov/compound/4106
Set type: drug perturbation
Association: gene-drug perturbation associations by differential expression of gene following drug perturbation
Measurement: gene expression by RNA-seq

Increased expression (23):
- TIMM8B (translocase of inner mitochondrial membrane 8 homolog B)
- LGALS1 (galectin 1)
- RPL34 (ribosomal protein L34)
- TMEM258 (transmembrane protein 258)
- C12orf57 (chromosome 12 open reading frame 57)
- RPS14 (ribosomal protein S14)
- UXT (ubiquitously expressed prefoldin like chaperone)
- RPS19 (ribosomal protein S19)
- RPL18A (ribosomal protein L18a)
- S100A6 (S100 calcium binding protein A6)
- MRPL41 (mitochondrial ribosomal protein L41)
- RPL35 (ribosomal protein L35)
- RPL30 (ribosomal protein L30)
- C19orf33 (chromosome 19 open reading frame 33)
- UBC (ubiquitin C)
- S100A9 (S100 calcium binding protein A9)
- RPS3 (ribosomal protein S3)
- GADD45GIP1 (GADD45G interacting protein 1)
- NDUFA11 (NADH:ubiquinone oxidoreductase subunit A11)
- RPS5 (ribosomal protein S5)
- COX8A (cytochrome c oxidase subunit 8A)
- SELENOM (selenoprotein M)
- MZT2B (mitotic spindle organizing protein 2B)

Decreased expression (3):
NUDT11, RAB14, SDCBP
